Gene list: beta-escin-2194
Species: Homo sapiens
Database: Harmonizome dataset CMAP Signatures of Differentially Expressed Genes for Small Molecules
Set type: small molecule perturbation
Association: gene-small molecule associations by differential expression of gene following small molecule perturbation
Measurement: gene expression by microarray

Increased expression (100):
AP4E1, APBA3, APOE, ASB9, B3GNT3, B9D1, BIN1, BORCS6, CACNB1, CACNB3, CD68, CD80, CDH2, CEACAM3, CHPF, CLDN7, COLQ, CPEB3, CREM, DDAH2, DLGAP4, DTX2, ELL, EPHB2, EXOSC2,
FBXL2, FKBP8, FMO5, FOXA1, GALNT3, GATA2, HCFC1, HLCS, HOXA1, HOXA9, HOXB9, HYAL3, ICAM1, ICOSLG, IFNA16, IL24, IRF5, ISG20, KIF1C, KIF25-AS1, KLF6, LAMB2, LILRA1, LIMD1, LMF1,
LMF2, MAGI1, MEAK7, MX1, MXD4, MYL4, MYO9B, MYOM1, NOD2, NR4A1, NUDT18, PAPSS2, PCDHGA8, PCSK1N, PDE4A, PDE4C, PDGFB, PICALM, PIGQ, PLK3, PPP1R26, PRKACG, PRKCH, PSG4, PSORS1C1,
PTCRA, PYGB, RABEP2, RDH5, RO60, SHOX2, SIT1, SLAMF7, SLC16A2, SOX13, SPIB, SPRR2B, SSTR4, TBX6, TGM2, TMPRSS15, TP53I11, VAMP2, VEZT, ZC3H7B, ZER1, ZIC3, ZNF518A, ZNF696, ZNF749

Decreased expression (100):
ACTR3B, ADAMTS1, ADORA3, ANKRD13C-DT, ARL15, ARSB, ASH1L, BANK1, BGLAP, BIK, CA5BP1, CAND2, CCDC71, CD9, CDA, CDK3, CFAP44, CLCN2, CNR2, CRYL1, CTSL, CYP2W1, CYSLTR1, DGKG, DHRS11,
DHX35, DHX57, DNAJC1, EEF2KMT, EIF5A2, EXOC5, FHIT, FOXN2, GALE, GALK1, GIT1, GLCE, GMPPA, GNA13, H1-6, H2AC14, H2BC4, IFI6, IGLL3P, IL1RAPL2, IL22, INA, IQCC, KCTD20, KIF17,
KPNA5, LIN7A, MAP3K8, MAPK3, MDM4, ME3, MLPH, NPFFR1, ODF2, PADI2, PCDHGB5, PER3, PEX13, PGGT1B, PKN1, PLP1, PLPPR3, PPP1R13B, PTPRS, QPRT, R3HCC1L, RAB3IL1, RABL6, RFXAP, RRAS,
RTL8A, RWDD3, SERGEF, SERPINB10, SERPINI2, SLC22A14, SLC22A5, SOHLH2, SPINK2, STRN, TIMP2, TMEM254, TRAIP, TRIM25, TRPV1, UAP1L1, YY2, ZC4H2, ZMAT5, ZNF10, ZNF155, ZNF225, ZNF665, ZNF701, ZNF816
